Set: CPC015 MCF7 6H-y-26763-10.0
Species: Homo sapiens
Database: Enrichr library LINCS L1000 Chem Pert
Set type: genes differentially expressed after treatment with a drug or compound
Resource: https://clue.io/

Up-regulated or higher (10):
FN1, DHRS12, ABCA5, CDC45, NTRK2, AHCYL2, ABCA6, ARMH3, B4GALT3, DOCK6

Down-regulated or lower (17):
ADAMTS7, BMP15, BRD3OS, BTD, BTF3P11, CASC3, CDT1, CXCR5, DR1, GATA1, GNG5, HTR5A, IFNA14, MIIP, NFATC4, NPEPL1, SLCO5A1
